Gene set: CRCGN012_HEPG2_24H:B13
Species: Homo sapiens
Database: Harmonizome dataset Carcinogenome Chemical Perturbation Carcinogenicity Signatures
Description: 4'-(chloroacetyl)acetanilide 40.2 um perturbation at 24 h in HEPG2 (Carcinogenome)
Set type: small molecule perturbation
Association: gene-small molecule perturbation associations by differential expression of gene following small molecule perturbation
Measurement: gene expression by L1000 assay

Increased expression (28):
CHMP6, GSTZ1, E2F2, MLLT11, PPARG, CCL2, ADGRE5, RPL39L, CSK, UBQLN2, MOK, INPP4B, CCDC92, AXIN1, EZH2, KIF5C, SMARCD2, KHDC4, PNKP, JADE2, RPS6KA1, TPD52L2, TEX10, BLMH, GATA3,
TM9SF2, MAP3K4, KIF14

Decreased expression (24):
- TARBP1 (tRNA guanosine 2 -O-methyltransferase TARBP1)
- LDHD (lactate dehydrogenase D)
- HMG20B (high mobility group 20B)
- DNTTIP2 (deoxynucleotidyltransferase terminal interacting protein 2)
- CASP7 (caspase 7)
- MAPK13 (mitogen-activated protein kinase 13)
- HMGCS1 (3-hydroxy-3-methylglutaryl-CoA synthase 1)
- DNM1L (dynamin 1L)
- IARS2 (isoleucyl-tRNA synthetase 2, mitochondrial)
- CCNB2 (cyclin B2)
- SNX11 (sorting nexin 11)
- MACF1 (microtubule actin crosslinking factor 1)
- PCNA (proliferating cell nuclear antigen)
- GNAS (GNAS complex locus)
- PKIG (cAMP-dependent protein kinase inhibitor gamma)
- EGF (epidermal growth factor)
- PRPF4 (pre-mRNA splicing tri-snRNP complex factor PRPF4)
- TOR1A (torsin family 1 member A)
- OXA1L (OXA1L mitochondrial inner membrane insertase)
- GRB7 (growth factor receptor bound protein 7)
- RAI14 (retinoic acid induced 14)
- RGS2 (regulator of G protein signaling 2)
- CD320 (CD320 molecule)
- ITGB1BP1 (integrin subunit beta 1 binding protein 1)
